Set: BCAM
Species: Homo sapiens
Database: Enrichr library LINCS L1000 CRISPR KO Consensus Sigs
Set type: genes differentially expressed after knockdown, knockout, mutation or overexpression of the named gene
Resource: https://maayanlab.cloud/sigcom-lincs/#/Download

Up-regulated or higher (242):
AAMDC, ABCA2, ABCC3, ACADVL, ADAMTS1, AEBP1, AGAP1, AGT, AHNAK, AK1, ALAS1, ALDH2, AMDHD2, AMOTL2, ANGPTL4, ANKRD11, AREG, ARL4C, ATP1B1, BCAM, BCAT2, BICD2, BST2, C3, C4BPB,
CA12, CALCA, CALCB, CAP2, CAPN15, CCNL1, CCNL2, CD55, CDA, CDK11A, CDK9, CDV3, CFB, CHI3L1, CHPF2, CILP, CLSTN2, CNPY3, CPB1, CPSF4, CRISPLD2, CRYAB, CSNK1E, CTSD, CTSZ,
CUX1, CX3CR1, CXCL8, CYBA, DAPK1, DAPK3, DDX21, DHDDS, DHRS2, DLC1, DOHH, EIF4G1, EIF4G3, ELN, EML3, EPHA2, ERBB3, EXT1, FAM110B, FAM120A, FLG, FLRT3, FN1, FNDC3B, FPGS,
FST, FUT1, G0S2, GAB2, GADD45A, GALNT14, GALNT2, GAS7, GATA6, GNA15, GPX3, GRK2, GRSF1, HACD1, HBEGF, HNRNPAB, HSPA1A, HSPA5, HSPB8, IGLL1, IMPA2, INHBA, INPPL1, IPO13, ITGAM,
ITGB2, JMJD6, KCTD12, KCTD17, KDM2A, KIF1A, KLK11, KLK5, KRT19, KRT7, LAMB1, LAT2, LCN2, LGALS3BP, LIMCH1, LIPG, LRP8, LYPD1, MAP7, MAPK8IP3, MAPT, MBOAT7, MBP, MELK, MET,
MGAT4B, MTA1, MTCH1, MTCL1, MYC, MYO6, MYOF, NACAD, NAMPT, NBPF10, NDEL1, NDRG4, NECTIN2, NID2, NOTCH1, NPEPL1, NRCAM, NRG1, NRP1, OBSL1, OLFML2A, P3H2, PAX6, PDZK1IP1, PEG10,
PERP, PGGHG, PIEZO2, PLAAT3, PLAAT4, PLBD1, PLK2, PLXND1, PNN, POLR2B, PPFIBP1, PPP1R15A, PPP2R5E, PRRC2A, PTGES2, PTGS2, PTK2B, PTP4A3, PTPRC, PVR, PXDN, PYCARD, RAD23B, RBCK1, RBM47,
RBP1, REC8, RERE, RHOD, RNH1, RNPS1, RRS1, RTN4, RXRA, S100A11, S100A12, S100A8, S100A9, SERPINB1, SERPINB2, SF1, SFRP4, SH3TC1, SIK1, SLC2A6, SLC38A1, SLC75A1, SLC7A5, SLIT2, SMURF1,
SMYD3, SNRNP70, SORL1, SOX11, SPATA20, SPEN, SPINK2, STK38, STUB1, SUGP2, TACC3, TBXAS1, TCERG1, TCIRG1, TCP1, TENT5A, TFF2, TFPI2, TFRC, TGFB3, TGM1, THBS2, THBS4, TLN1, TM4SF1,
TNFRSF12A, TNFRSF25, TPM1, TPM4, TPP2, TRIM44, TRIP6, TUBB4B, TXNRD1, TYMS, TYROBP, UBAP2L, UBR4, UCHL1, UCP2, ZFAND5, ZMIZ1

Down-regulated or lower (242):
RFNG, SERPINA1, SLAMF7, NELL2, CFDP1, IFI27, PTPRN2, WFDC1, MT1F, GOLM1, KLRB1, ALDH6A1, GRB7, MXI1, GZMA, ID3, PLA2G7, TMT1A, ANXA5, HAT1, SAT1, NTS, DRC9, CDCA4, CCL4,
ISG20, ACP5, RPS5, RTCB, TMEM204, PSPC1, CXCL13, BCL2A1, CCL5, MT1M, IDO1, TUBB2A, GSTO1, ZNF184, CCL19, FMO5, CRYM, CCNF, LAGE3, ZNF32, ATRAID, S100A2, ANG, GREB1, UQCRC2,
LMO4, MMP12, PRKACB, SLC22A4, CD27, ERI2, PRSS21, PPP3CA, CDH1, P2RY14, MT2A, CRYBG1, PLPP3, SLC6A8, EGLN3, ATG5, EDN3, PDCD4, F8, MAGEA6, EAPP, PID1, PEG3, MT1H, KCNJ2,
PLA2G4A, ADH1B, A2M, ZCCHC10, EAF2, KRT5, GREM1, MT1X, SPARC, MAF, TLR4, HSD17B6, PLCB1, NSL1, SPARCL1, UFD1, DEFA5, RRAS2, ZNF267, IFNG, FGFR3, ZNF652, HNMT, PRPS2, WASHC4,
RGCC, TBX3, ID4, NDN, IFT52, CXCL12, GGH, CLDN8, MAP2K6, RNF144A, EIF4EBP1, SLC35A3, CLIC2, PBX1, ENPP2, TERF2, GPM6B, NAP1L3, ID1, ADH5, ADH1C, RIPOR2, DCUN1D1, FKBP1B, TMSB15A,
PRAME, CBR3, JCHAIN, C7, THYN1, KRT15, ANO10, CLU, PDE2A, ADPRM, HMGCS2, SUCLG2, PFDN5, BIRC3, CSGALNACT1, NEBL, NPL, SORD, RAB38, PDE8B, CD40, DNAJC15, MRPL40, LDB2, LRRN3,
MAGEA3, CD96, ITK, COG7, DMAC2L, FABP6, TTC33, EIF1AY, DLK1, FGFR2, SPOCK1, FXYD3, MS4A1, SLC26A2, GCH1, AQP3, CEACAM1, MSMB, ENTPD1, TMEM158, RNASE6, BDH2, NFATC3, CPA3, ARNT2,
TXNL4B, DIO2, ECI2, FGF13, KRT17, BNIP3L, ZNF200, BTG3, FABP1, CX3CL1, TNFSF10, ALCAM, OGFOD3, SLC26A3, PDE4B, CHN1, CDKN1B, DCXR, ROBO1, MXRA7, PLPBP, GPR171, HSPA4, CSTA, UBE2J1,
HSD11B2, NR2F2, NAAA, NR3C2, NID1, ARL4A, SLC15A2, ADIRF, ACTA2, SFRP1, FNTA, ARL3, PRKD3, MMP7, RPA3, GABRP, PCLO, BANK1, RPS6KA2, MT1G, ADAMDEC1, SCGB1D2, NTRK2, TMEM106B, NGRN,
GIMAP4, HPGD, AQP9, DAXX, GAD1, GPR18, GABARAPL2, PHACTR4, DNASE1L3, MT1E, CETN2, MT1HL1, PPOX, HEPH, MME, SYT1, SLC16A1
